Set: rofecoxib-371
Species: Homo sapiens
Database: Harmonizome dataset CMAP Signatures of Differentially Expressed Genes for Small Molecules
Set type: small molecule perturbation
Association: gene-small molecule associations by differential expression of gene following small molecule perturbation
Measurement: gene expression by microarray

Increased expression (98):
- ACRV1 (acrosomal vesicle protein 1)
- ACSBG2 (acyl-CoA synthetase bubblegum family member 2)
- ADA2 (adenosine deaminase 2)
- ADAM20 (ADAM metallopeptidase domain 20)
- ADISSP (adipose secreted signaling protein)
- AGMAT (agmatinase (putative))
- AKAP8L (A-kinase anchoring protein 8 like)
- AKR1C2 (aldo-keto reductase family 1 member C2)
- ALKBH4 (alkB homolog 4, lysine demethylase)
- ALOX5 (arachidonate 5-lipoxygenase)
- APOA1 (apolipoprotein A1)
- ARPC4 (actin related protein 2/3 complex subunit 4)
- ATG2A (autophagy related 2A)
- AXIN1 (axin 1)
- B3GALT5 (beta-1,3-galactosyltransferase 5)
- C1orf54 (chromosome 1 open reading frame 54)
- CA12 (carbonic anhydrase 12)
- CALHM2 (calcium homeostasis modulator family member 2)
- CAMKV (CaM kinase like vesicle associated)
- CAV3 (caveolin 3)
- CDC42 (cell division cycle 42)
- CDH6 (cadherin 6)
- CEACAM21 (CEA cell adhesion molecule 21)
- CLEC1B (C-type lectin domain family 1 member B)
- CLIC5 (CLIC family member 5)
- CPN2 (carboxypeptidase N subunit 2)
- CRISPLD2 (cysteine rich secretory protein LCCL domain containing 2)
- CYB561 (cytochrome b561)
- DIO2 (iodothyronine deiodinase 2)
- DNAJC4 (DnaJ heat shock protein family (Hsp40) member C4)
- ELP6 (elongator acetyltransferase complex subunit 6)
- FGF4 (fibroblast growth factor 4)
- FGFR1 (fibroblast growth factor receptor 1)
- FNDC3A (fibronectin type III domain containing 3A)
- FOXA1 (forkhead box A1)
- GAS8-AS1 (GAS8 antisense RNA 1)
- GDF11 (growth differentiation factor 11)
- GNL1 (G protein nucleolar 1)
- GPR153 (G protein-coupled receptor 153)
- GRB7 (growth factor receptor bound protein 7)
- GRK5 (G protein-coupled receptor kinase 5)
- HTR1B (5-hydroxytryptamine receptor 1B)
- ICAM2 (intercellular adhesion molecule 2)
- IDH3G (isocitrate dehydrogenase (NAD(+)) 3 non-catalytic subunit gamma)
- IL1RAPL2 (interleukin 1 receptor accessory protein like 2)
- IL1RN (interleukin 1 receptor antagonist)
- IRGQ (immunity related GTPase Q)
- KCNJ9 (potassium inwardly rectifying channel subfamily J member 9)
- LINC00574 (long independently transcribed non-coding RNA 574)
- LOC729164
- LRRC37A3 (leucine rich repeat containing 37 member A3)
- LY6G6D (lymphocyte antigen 6 family member G6D)
- MC2R (melanocortin 2 receptor)
- MCF2L (MCF.2 cell line derived transforming sequence like)
- MST1 (macrophage stimulating 1)
- MT4 (metallothionein 4)
- MYL10 (myosin light chain 10)
- MYT1 (myelin transcription factor 1)
- NAA60 (N-alpha-acetyltransferase 60, NatF catalytic subunit)
- NIPSNAP3B (nipsnap homolog 3B)
- NTRK3 (neurotrophic receptor tyrosine kinase 3)
- OMG (oligodendrocyte myelin glycoprotein)
- PAX1 (paired box 1)
- PDCD2 (programmed cell death 2)
- PDGFB (platelet derived growth factor subunit B)
- PKN1 (protein kinase N1)
- PLD2 (phospholipase D2)
- PRDX2 (peroxiredoxin 2)
- PTGES (prostaglandin E synthase)
- RAB11B (RAB11B, member RAS oncogene family)
- RAB15 (RAB15, member RAS oncogene family)
- RIMS2 (regulating synaptic membrane exocytosis 2)
- RNF121 (ring finger protein 121)
- RPL13 (ribosomal protein L13)
- SEMA6B (semaphorin 6B)
- SH3BP2 (SH3 domain binding protein 2)
- SHFL (shiftless antiviral inhibitor of ribosomal frameshifting)
- SIDT2 (SID1 transmembrane family member 2)
- SIGLEC5 (sialic acid binding Ig like lectin 5)
- SLC36A1 (solute carrier family 36 member 1)
- SLC4A4 (solute carrier family 4 member 4)
- SPN (sialophorin)
- SRSF1 (serine and arginine rich splicing factor 1)
- STXBP6 (syntaxin binding protein 6)
- SUZ12P1 (SUZ12 pseudogene 1)
- TAF6L (TATA-box binding protein associated factor 6 like)
- TESK2 (testis associated actin remodelling kinase 2)
- TLR6 (toll like receptor 6)
- TNF (tumor necrosis factor)
- TNK2 (tyrosine kinase non receptor 2)
- TRD (T cell receptor delta locus)
- TRMT61A (tRNA methyltransferase 61A)
- TUBA4B (tubulin alpha 4b)
- VPS13D (vacuolar protein sorting 13 homolog D)
- VPS39 (VPS39 subunit of HOPS complex)
- VWA5A (von Willebrand factor A domain containing 5A)
- ZNF473 (zinc finger protein 473)
- ZNF652 (zinc finger protein 652)

Decreased expression (99):
AAAS, ABCC4, ABHD3, AHDC1, ANKRD11, ANKRD40, ARHGAP11A, ASB13, ASPSCR1, BCCIP, CA5BP1, CAMTA2, CBL, CELA3B, CHST12, CLCN6, CNKSR1, COG4, COQ3, CRYAB, DDX47, DPH2, E2F6, EHBP1, EXD3,
FZD4, GET1, GJB1, GOT1, GPRASP3, HAGH, HERC3, HPGDS, HYMAI, IL10, IL4R, ITGB7, KCNA1, KIF21B, KLHL12, KRT1, KRT32, LANCL2, LHX6, LINC00216, LMAN2L, LUZP4, MBNL3, MBTPS2, MCUB,
MFSD12, MMP8, MNAT1, MPV17, MTHFS, NACA4P, NAGPA, NCS1, NKG7, NOP14, OARD1, PADI2, PARG, PCOTH, PCTP, PEMT, PFAS, PFKFB4, PLEKHA2, PLVAP, PRKCE, PWP2, RBP1, RIPK4, RWDD3,
SCD5, SH3BP1, SIX6, SLC6A4, SPDL1, SST, STRA13, TET3, TGFB3, TIGAR, TMEM127, TRAPPC12, TRAPPC14, TRIM32, TRNAU1AP, WASHC3, WDR11, WT1-AS, YARS2, ZBTB48, ZNF107, ZNF443, ZNF480, ZNF557
